# Canagliflozin (hemihydrate)_SW1417

Organism: Homo sapiens
Source: Harmonizome dataset Tahoe Therapeutics Tahoe 100M Perturbation Atlas
Set type: drug perturbation
Association: gene-drug perturbation associations by differential expression of gene following drug perturbation
Measurement: gene expression by RNA-seq

Canagliflozin (hemihydrate) perturbation in SW1417 cell line (Tahoe Therapeutics)

Increased expression (100):
- HSP90AA1 (heat shock protein 90 alpha family class A member 1)
- HSP90AB1 (heat shock protein 90 alpha family class B member 1)
- FTH1 (ferritin heavy chain 1)
- GPRC5A (G protein-coupled receptor class C group 5 member A)
- SEMA3B (semaphorin 3B)
- ESYT2 (extended synaptotagmin 2)
- MACC1 (MET transcriptional regulator MACC1)
- PTMA (prothymosin alpha)
- ELF3 (E74 like ETS transcription factor 3)
- CEMIP (cell migration inducing hyaluronidase 1)
- RPS12 (ribosomal protein S12)
- CD46 (CD46 molecule)
- PKM (pyruvate kinase M1/2)
- SET (SET nuclear proto-oncogene)
- LOC102724023 (glutamine amidotransferase class 1 domain containing 3B)
- VMP1 (vacuole membrane protein 1)
- B2M (beta-2-microglobulin)
- CBX3 (chromobox 3)
- P4HA1 (prolyl 4-hydroxylase subunit alpha 1)
- TMF1 (TATA element modulatory factor 1)
- MKRN1 (makorin ring finger protein 1)
- TOP2A (DNA topoisomerase II alpha)
- HMGB2 (high mobility group box 2)
- CD47 (CD47 molecule)
- S100A6 (S100 calcium binding protein A6)
- EIF4G2 (eukaryotic translation initiation factor 4 gamma 2)
- PRPF40A (pre-mRNA processing factor 40A)
- CTNNB1 (catenin beta 1)
- PPP1R15A (protein phosphatase 1 regulatory subunit 15A)
- MBNL1 (muscleblind like splicing regulator 1)
- SREK1 (splicing regulatory glutamic acid and lysine rich protein 1)
- HSPD1 (heat shock protein family D (Hsp60) member 1)
- FOSL1 (FOS like 1, AP-1 transcription factor subunit)
- RPS7 (ribosomal protein S7)
- ANP32B (acidic nuclear phosphoprotein 32 family member B)
- RNASEH2A (ribonuclease H2 subunit A)
- GADD45B (growth arrest and DNA damage inducible beta)
- FLNA (filamin A)
- CDK19 (cyclin dependent kinase 19)
- SRRM2 (serine/arginine repetitive matrix 2)
- NFAT5 (nuclear factor of activated T cells 5)
- PRELID2 (PRELI domain containing 2)
- SLC2A3 (solute carrier family 2 member 3)
- GOLPH3 (golgi phosphoprotein 3)
- RALB (RAS like proto-oncogene B)
- USP8 (ubiquitin specific peptidase 8)
- CTSA (cathepsin A)
- IWS1 (interacts with SUPT6H, CTD assembly factor 1)
- KTN1 (kinectin 1)
- RALGAPA2 (Ral GTPase activating protein catalytic subunit alpha 2)
- UACA (uveal autoantigen with coiled-coil domains and ankyrin repeats)
- RAD51B (RAD51 paralog B)
- PCBP2 (poly(rC) binding protein 2)
- SBDS (SBDS ribosome maturation factor)
- HYOU1 (hypoxia up-regulated 1)
- CD9 (CD9 molecule)
- YEATS2 (YEATS domain containing 2)
- MYC (MYC proto-oncogene, bHLH transcription factor)
- TMEM14B (transmembrane protein 14B)
- PSMA7 (proteasome 20S subunit alpha 7)
- TPM3 (tropomyosin 3)
- LMTK2 (lemur tail kinase 2)
- KDELR1 (KDEL endoplasmic reticulum protein retention receptor 1)
- DNM2 (dynamin 2)
- AKAP9 (A-kinase anchoring protein 9)
- ATRX (ATRX chromatin remodeler)
- PPIG (peptidylprolyl isomerase G)
- PAIP1 (poly(A) binding protein interacting protein 1)
- TNRC6A (trinucleotide repeat containing adaptor 6A)
- CLDN3 (claudin 3)
- CXXC5 (CXXC finger protein 5)
- ENO1 (enolase 1)
- IFI27 (interferon alpha inducible protein 27)
- TPM4 (tropomyosin 4)
- EIF5B (eukaryotic translation initiation factor 5B)
- OSBPL8 (oxysterol binding protein like 8)
- SRSF11 (serine and arginine rich splicing factor 11)
- CNNM4 (cyclin and CBS domain divalent metal cation transport mediator 4)
- TMEM87A (transmembrane protein 87A)
- DSPP (dentin sialophosphoprotein)
- MORF4L2 (mortality factor 4 like 2)
- NPM1 (nucleophosmin 1)
- MAP2K1 (mitogen-activated protein kinase kinase 1)
- ITSN2 (intersectin 2)
- YWHAG (tyrosine 3-monooxygenase/tryptophan 5-monooxygenase activation protein gamma)
- BACE2 (beta-secretase 2)
- CHMP5 (charged multivesicular body protein 5)
- CAND1 (cullin associated and neddylation dissociated 1)
- HLA-E (major histocompatibility complex, class I, E)
- MLEC (malectin)
- KIF5B (kinesin family member 5B)
- HDGF (heparin binding growth factor)
- HMGN2 (high mobility group nucleosomal binding domain 2)
- ZBTB20 (zinc finger and BTB domain containing 20)
- DNAJC5 (DnaJ heat shock protein family (Hsp40) member C5)
- SYNE2 (spectrin repeat containing nuclear envelope protein 2)
- PNISR (PNN interacting serine and arginine rich protein)
- GRIPAP1 (GRIP1 associated protein 1)
- FOSL2 (FOS like 2, AP-1 transcription factor subunit)
- TMEM167A (transmembrane protein 167A)

Decreased expression (100):
NCEH1, GAPDH, HSPA5, AHNAK, DCBLD2, PTPRN2, PABPC1, H1-0, EPS8, RBM39, LOC112694756, EIF1, BCL2L1, SMURF2, STT3B, ACTN4, SNX9, TMSB10, DDX5, CANX, GARS1, NEBL, IFRD1, UBC, IARS1,
IER3, ANKRD11, RHEB, TAX1BP1, HNRNPA2B1, EIF4A2, KDM3A, KRT8, ACTG1, UBE2H, PPP6R3, PUM2, SLC20A2, RPL35A, ARFGEF2, CD2AP, PMEPA1, RAB7A, FBXO11, UBE2E2, GNAS, NCOA3, TGFA, TNFRSF21, EIF3H,
TOP1, GMDS, ARHGEF12, FAM3C, MKLN1, SDC4, MARCHF6, PLSCR1, ABTB2, AGAP1, CPEB4, COPB2, SND1, CDK13, ARHGAP12, LARP4B, CDC42BPA, ZNFX1, CTBP2, SENP5, VCL, ROCK2, MGAT5, SMAD2, NKD1,
LMO7, RAD21, NEDD4L, ANKHD1, ARID4B, HM13, PARD6B, SPAG9, DYRK1A, LAMA4, RASA2, CARS1, VTI1A, RPL32, DOCK4, TPT1, GOLGB1, CNOT1, PTPRK, TJP1, USP3, ITGB1, FNDC3A, NUP214, CD55
